# BD-69-XG81_0.1uM

Organism: Homo sapiens
Source: Harmonizome dataset NIBR DRUG-seq U2OS MoA Box Gene Expression Profiles
Set type: drug perturbation
Association: gene-drug perturbation associations by differential expression of gene following drug perturbation
Measurement: gene expression by RNA-seq

Dose=0.1uM, Yuanhuacin, Protein kinase C alpha stimulator;DNA topoisomerase I inhibitor;PKC activator targeting PRKCA, TOP1 (Novartis, 6440205)

Increased expression (199):
MMP1, SERPINB2, VNN1, SIGLEC15, ATP6V0B, MMP9, TIMP1, TGM2, HMGA1, KISS1, MT2A, ESM1, TNIP1, IL1A, IL4I1, SSR3, FKBP1A, SLAMF9, CXCL8, CCL20, SPRR2D, SCG5, SLC25A37, ARPC1B, SAA2,
HRNR, UPP1, TRAF1, CTSS, BDKRB1, ID3, PSMD2, PHC2, NFKBIA, CXCL3, DCDC2C, CTSB, TM4SF1, IER3, CCL3, ARHGAP22, GSTO1, KRT6A, SYTL3, SPNS1, RANGAP1, PPIF, ROBO4, CD59, IL32,
FXYD5, BIK, RELB, IL24, MMP3, RNASEK, SHC1, BIRC3, CSF2, ITGA2, SQSTM1, CYP1A1, AUP1, MYEOV, LAMC2, TMEM154, LINC02762, TMEM132A, CD44, SPHK1, MMP10, MVP, PSMG3, PPP1R18, MFSD2B,
ISG20, NOP56, ATP5MC1, G0S2, C6orf58, ANO9, TMEM208, C3, FAM177B, TM4SF19, FGF5, DNMBP, CLMB, SRMS, CASP4, NEDD4L, SOD2, LAMA1, FHOD1, ELOVL1, OSCAR, TPST1, SERPINA1, CIB1, FOSL1,
IFITM3, GPR176, IPO4, DUS1L, MBOAT7, GMFG, COL13A1, PTPRR, TTC9B, VGF, SAV1, NFKBIE, RNASEH2A, NME1, ALPL, ATG12, LRP10, FOXD1, SELENOM, CACNA2D4, ANTXR2, NFKB2, CSNK1E, TMBIM6, MRPL15,
TMEM205, EFHD2, ITGB5, ACKR4, PLAUR, BEX2, NR4A3, PSMB7, SNU13, LIN28B, ETV5, OPTN, ZNRD2, ADRM1, RHOF, VEGFC, LETM2, EPHA2, RRP7A, CTPS1, IMP4, CCND3, NPM3, ETV4, HLA-E,
RSL1D1, SMAGP, SEMA7A, CD63, PARP8, CD82, LAPTM5, PI3, IL23A, CDO1, IRAK2, DOCK4, PLAU, MPRIP, MYL2, OLAH, MAFF, ABHD2, PDE4DIP, DRC4, AVPI1, AK1, DUSP5, TRMU, SCAMP3,
GRAMD1B, TRIM27, KCNG1, CTHRC1, TOMM34, GALNT8, BIRC2, PTRH2, CD68, TRAP1, AP2S1, NTMT1, ZBED2, AMPD2, GLIPR1, IKBKE, IL15RA, MTLN, SQOR, SMIM13, AGTRAP, JOSD1, FOXO4, SDC4

Decreased expression (243):
PDLIM1 TPM1 KRT17 TMSB4X CRYAB PCLO CXCL14 COL1A1 S100A10 MAGED1 CRABP2 SDC2 KRT80 CPA4 HAPLN1 LOXL4 MMP24 SLC12A7 MDK LMCD1 ALOX5 EDN2 DYSF AP1M2 COL16A1
MAB21L4 BMP4 ACKR3 CLPTM1L TRIM16 ADGRG1 CALB2 KRT75 FXYD6-FXYD2 RAB7B GSTM4 ANXA10 HSPB1 PDLIM2 FOXS1 GSN NREP TNNI3 SSC4D TAGLN TINAGL1 C5orf46 METRNL PDXK SERTAD4
RNF187 TMEM200C SPARC IGFBP5 SOX4 RHOBTB3 GLS2 OLFML3 CREB3L1 AKIP1 CAVIN1 SMIM29 C1orf198 CNN3 WNT11 FDFT1 DDB2 CASTOR1 ITGA7 PLEKHG3 TUB TCP11L1 TMEM37 TRIM6-TRIM34 ECH1
LONP1 AMPH PSD3 ZXDB NXN RAB11FIP4 EDIL3 RHOB GLIPR2 SHOC1 MOB3B PHGDH PLCE1 THRA ZNF404 CTSV TNNT2 DYM ANXA2 LOXL1 NMU GPC4 MN1 PFDN1 LAMA5
SNAPC1 TNNT1 KCNMB4 PRAG1 MAGED2 STMN1 NDN SCX TIAM2 SH3BGRL FLOT1 VAMP8 SCD TUFT1 KRT8 S100A4 ERBB2 PKIB TGM1 PSRC1 LCTL CNN1 NF2 PPP3CA DAAM2
GXYLT2 PALM MAP3K20 TUBB2B PAFAH1B3 CADM3 ARVCF APLP1 DKK3 IVNS1ABP MORF4L1 UBL4A LRRN1 HHATL ZNF503 C11orf96 NPPB COL5A1 LMBR1 FADS2 NEURL1B SH3BP5 KCNH2 CYB5A ANXA8L1
IP6K2 TUBB2A C19orf33 TXNRD2 S100A6 OSBPL10 ARL3 CSRP2 CD70 GP6 CLU KIF20A MARCKSL1 CDC42EP3 IGSF3 RPS27L NOTCH3 PXMP2 TUBB FOLR2 SPTAN1 ALPK2 MINDY4 NCAPG DARS2
CSNK1G1 ABLIM1 TCF12 PTOV1 MYL9 NUAK1 TOP2B SESN3 MTSS2 GALNT17 HR ENAH RASSF4 MTA3 HIBADH PIF1 AJUBA GAS6 HES6 SEMA3B SEPTIN6 ZNF281 SYTL1 WDR5 MUC3B
PARD6G HMGB2 FKBP9 CAMSAP1 CADM4 CYTH3 RAB11FIP1 VPS4B CNPY4 DDIT4 SLC45A3 USP22 LDLRAD4 SYT17 GNAS SDR42E1 ASS1 KDM1A CYFIP2 FNBP1L RCOR3 GADD45B NUCKS1 SYNPO FKBP1B
KPNA2 NFIA APOLD1 ATP8B3 SDK1 CPA5 PBX1 KLC3 COMMD6 ARSI UGP2 LMNB2 ARLN COBL RTL8C MOXD1 CDKN3 TRIM5

Link: https://pubchem.ncbi.nlm.nih.gov/compound/6440205
